Silenced gene: RWDD1
Species: Homo sapiens
Database: CM4AI KOLF21J CRISPRi Gene Perturbation Atlas, Harmonizome

Up-regulated genes (253):
ABRAXAS2 ACACA ADAM29 ADCY7 ALDH1A2 ALG1L2 ANGPTL2 ANXA1 ARFIP1 ARMH4 ARR3 ASB4 ATF6 ATXN7L2 AZU1 B3GALT2 BBS5 BCAS1 BCKDHA BGN BIRC3 C10orf67 C15orf61 C17orf78 C18orf32
C1orf87 CARD9 CASTOR2 CCDC158 CEP104 CER1 CFAP90 CFAP97D1 CFHR3 CFTR CHD4 CHRD CHRNA9 CHRNB2 CLCA4 CLEC5A CNTFR COL12A1 COX6C CRYBB2 CRYGN CWH43 CXCR4 CYS1 DEPP1
DIS3L DKK1 DND1 DPH5 DSP DUSP8 EDAR EEF1A1 ELOVL3 EMCN EMP2 EMX1 ENOX1 ENTPD2 EPHA5 EXT1 EYA3 FADS6 FAM161B FAM163A FAM76B FAM78B FAM8A1 FBXO48 FCAR
FHIT FOLR1 FOSB FOXA3 FUT1 FUT5 GALNT15 GARIN6 GATC GBP3 GIPC2 GJA3 GNA13 GOLGA8R GPRC5A GRP GSTT2 HBG1 HBG2 HIF1AN HMX1 HNF1A HOGA1 IL36R INCA1
INTS8 IRF9 KCNF1 KCNH5 KCNJ1 KCNMB1 KIF18B KLF1 KRT23 KRTAP5-10 KRTCAP3 LAMP3 LCN15 LILRB3 LOC107986837 LOC124906892 LPIN3 LRRIQ3 LST1 LTAP1 MAG MIER1 MPPE1 MS4A15 MS4A4E
MSC MTNR1B MUC20 MXRA5 MYH13 MYH8 MYO1A MYPN NAPSA NPIPA9 NPPC NR1I3 NR5A1 NSMF NYX OOSP4A OR52N2 OR52N4 OR52P1 ORAI2 P2RX2 PAPOLB PCDHGB2 PCDHGB7 PCMTD1
PCYOX1L PDCL2 PDE3A PGLYRP2 PIWIL1 PLRG1 PNMA5 PNPLA1 POLR2J2 POMGNT2 POMK POMT1 PPP1R10 PPP2R2B PRR35 PRSS27 PTPN11 QRICH2 QTGAL RAB9A RAMP1 RASL10A RASSF6 RGCC RLN1
RNF17 RNF225 RPGRIP1 RPS17 RSPH6A SDS SERPINB11 SFXN3 SGPP2 SH2D3C SH2D7 SIMC1 SKA3 SLC10A5 SLC17A6 SLC22A10 SLC22A25 SLC28A2 SLC2A2 SLC39A5 SLC40A1 SLC5A8 SLC7A13 SMPX SPATA3
SPATA31H1 SPDL1 SPDYE2B SPINK14 SPRN SRI STIM2 SUN5 SV2B TAF9B TBATA TBC1D28 TERT TEX12 TEX22 TEX261 TFAP2B TGS1 THPO TIPARP TMEM212 TMEM217 TMEM45B TMEM81 TMEM87A
TMIGD3 TNMD TNN TPH1 TRPM2 TRPV3 TSEN34 TTC9B TTLL13 TUBB8 UBE2D3 UPK3BL2 USH1G USP8 UTS2B VPREB3 VSIR WDR97 WFDC6 ZACN ZBED8 ZFAND5 ZNF41 ZNF480 ZNF503
ZNF575 ZNF775 ZSWIM4
